Set: SERPINI1
Species: Homo sapiens
Database: Enrichr library LINCS L1000 CRISPR KO Consensus Sigs
Set type: genes differentially expressed after knockdown, knockout, mutation or overexpression of the named gene
Resource: https://maayanlab.cloud/sigcom-lincs/#/Download

Up-regulated or higher (247):
A2M, ABCA8, ABCC1, ABHD6, ACACB, ACTA2, ADGRG2, ADGRG6, ADH1B, ADIPOQ, ADIRF, AKAP7, ALDH1A3, ALDH5A1, ALOX5, ANXA1, ANXA2, AOC3, APOD, AQP1, AQP3, AREG, ARHGEF40, ARMCX3, ARPC1B,
ASS1, ATF3, ATP10B, ATP8B1, AVPI1, BIN1, BIRC3, BUD23, CASP10, CASP2, CAV1, CAV2, CCL18, CCL21, CCN1, CCN2, CD52, CDKN1A, CEACAM5, CEACAM7, CFD, CHRDL1, CIDEC, CLDN5, CLIC5,
COCH, COL2A1, COL5A2, COX7A1, COX7A2, CRIP1, CRYBG1, CSRP2, CXCL14, CXCL8, CYP1A1, CYP1B1, CYP26B1, CYP4B1, DAPP1, DAXX, DGKA, DIP2A, DNAJA3, ECM1, EEF1A2, EGFL6, EGR2, ELF1, ELF3,
ELK3, ENTPD4, EPHA2, FABP4, FABP5, FBLN2, FBXW12, FGFR1, FRZB, FSTL1, FXYD5, G0S2, GABARAPL1, GAS1, GDF15, GNAS, GPRC5A, GPX3, GRK5, GSPT2, HAUS2, HBB, HEATR1, HERC5, HERC6,
HLA-DOB, HOPX, HSPA1A, HSPB8, ID1, IFI16, IFI27, IFI44, IFI44L, IFI6, IFIT1, IFIT2, IFIT3, IFIT5, IFITM1, IGF1, IGF2BP3, IGFBP6, IKBKE, IRF7, ISG15, ISG20, ITIH5, ITPR3, KCNJ16,
KDSR, KRT10, KRT13, KRT15, KRT17, KRT5, LAMC2, LAMP3, LBH, LGALS3BP, LOXL2, LPAR1, LPL, LRP4, LSM5, LTB, LXN, LY6E, LY75, LYVE1, MCAM, MCOLN1, MDK, MET, MIA,
MKNK2, MMD, MME, MMP7, MT1E, MT1F, MT1H, MT1HL1, MT1X, MX1, MX2, MXRA5, NEDD9, NEFH, NPY1R, NR2F2, NR3C1, NTRK2, OAS1, OAS2, OAS3, OASL, OGFOD1, PAMR1, PARP12,
PDE4A, PELI1, PHLDA1, PHLDA3, PIK3C2B, PIK3IP1, PKP1, PLA2G2A, PLAAT3, PLIN1, PLLP, PLS3, PPARG, PSMB8, PTK2, RABEP2, RAPGEF2, RGS2, RHOF, RNASET2, RSAD2, SAR1A, SEMA5A, SERPINB9, SERPINF1,
SERPING1, SFXN3, SH2B2, SLC2A1, SLC35F2, SLCO3A1, SLPI, SMAD3, SNX10, SNX11, SORBS3, SORD, SP110, SPARCL1, SPR, SPRR3, SVEP1, SYNGR3, SYNPO, TAOK1, TAP1, TCF7, TCIM, TFPI, TGFBI,
TIMM22, TIMP1, TIMP4, TM4SF1, TMBIM1, TMEM140, TMSB15A, TNFSF10, TRIM14, TRIM22, TRIM29, TRIM38, TRIM68, TSPAN13, TUBB2B, VWA5A, XPNPEP1, ZMAT3, ZNF160, ZNF185, ZNF611, ZNF721

Down-regulated or lower (247):
TIMM9, ACTN1, CYBRD1, B3GNT2, MLPH, HDAC4, SLC16A1, NCAM1, TMEM176B, BUB1B, PEG10, EPCAM, TMPRSS3, TSPAN5, CDC42BPB, CAPZB, TM4SF5, RHOBTB1, INPP5A, KIF1B, GPR88, NACC2, PRUNE1, APEX1, BPI,
PRUNE2, AMDHD2, ITGA4, WT1, PEG3, MNDA, GATM, IFRD2, SCAMP1, NAV2, EPHX1, GNAQ, COL4A5, PDZRN3, HMGB2, FBXW2, FTH1, PLPP3, FBXL7, MGAM, AKR7A2, TNIK, CDC42EP3, FRS2, IQGAP2,
ALDOB, ITGAM, AKR1C3, CXCL9, NQO1, PREPL, RAD23B, CHST2, TPM4, PTX3, TOX, APMAP, S100A12, FLG, MPO, DEFA4, HIPK3, POLG2, PPP2CB, GNA13, SERPINB2, SRSF1, LRIG1, AGPAT5, S100A14,
EREG, DZIP1, DEPTOR, ELP1, CCNA2, RAB38, IL7, AP1S2, CHKA, PI4KA, SPIN1, AR, STC1, AOC1, PAFAH1B1, SPTSSA, MEIS2, ANKRD27, GLOD4, IMPA2, NAA15, CYP4F3, ADCY2, KRAS, KIF5C,
RNASE2, ELANE, PITX1, TRIB2, KPNA2, HP, RAB23, AUTS2, GAPDH, ALDH6A1, KPNA4, EMX2, HNMT, TLR4, ERBB4, EIF4G1, AHCYL1, SNCA, SLC47A1, JMJD6, SOX9, NFASC, FGL2, IVNS1ABP, KIF5B,
STAR, EXPH5, NHERF1, TYMS, ITPR1, EIF4G3, AZGP1, APOA1, SLC14A1, MICAL2, MS4A3, SLC7A1, PHYH, IARS2, LTF, NR1D2, MAP7, HNRNPH3, CALML5, PRG2, COL1A2, ST18, PPFIA4, AGAP1, MYB,
ZBTB38, FZD5, LGALS2, ANO10, GASK1B, SFRP1, SI, SCG5, RNF130, PAK1, DPYD, ARF4, PITPNC1, CRNKL1, MRPL3, GAB2, HACD3, AKR7A3, DNALI1, MTMR11, EDEM3, ENC1, ADAMDEC1, CREB1, MAP3K2,
SORT1, GDI2, YME1L1, TEX30, KCNG1, CTSG, PFKP, ESM1, KCNN2, ADAM10, EHF, PON3, CDC20, RPL10, CITED2, CEACAM8, PDP1, RAP2A, TRPS1, YWHAH, SULF1, IDI1, CAMP, VCAM1, RPRD1A,
SNX7, SERBP1, FAM120A, CALD1, CXCL3, NNT, CA12, RSU1, RNASE6, MAPK1, SNAP25, ACOX2, PLCB1, HDGFL3, PADI4, DDAH1, EXOC5, MAD2L1, KLK5, TOX3, ENPP2, APOC3, CA2, MAN2A1, LOX,
LRPPRC, EIF5, PRTN3, FCN1, GNAI3, ARID1A, CTSZ, MCTP1, PSRC1, SQLE, BEX1, CD164, MMP8, SMAD1, ATP2B4, ALDH3A2, ZMYND11, ZDHHC6, FOSL2, TEX2, ARG1, FOXG1
